Organism: Homo sapiens
Source: Harmonizome dataset Tahoe Therapeutics Tahoe 100M Perturbation Atlas
Set type: drug perturbation
Association: gene-drug perturbation associations by differential expression of gene following drug perturbation
Measurement: gene expression by RNA-seq

Increased expression (100):
ELL2 FAM13A HSP90AB1 IGFBP3 ERRFI1 FNDC3B CXCL8 P4HA1 ZNF292 ERO1A SPAG9 STC1 NUP58 RBPJ HSPA5 ITGB1 UBA6 PABPC1 USP3 DDIT4 HELZ PJA2 RNMT UACA SHB
FN1 NAMPT RLF RNF24 TRIO KHDRBS3 BHLHE40 NGLY1 SLC2A3 ATP13A3 JUN KLF7 MIMS1 UBR5 WDR45B ARRDC3 RACK1 KMT2E OGA AFF4 YBX1 RNF145 HILPDA TAC4 PDE10A
SLC6A6 GOLGA4 TFG ZNF148 PLOD2 BTAF1 ADAM9 SEC24A HOOK2 PSMD14 EEF2 LOC112694756 CD109 PGK1 ANXA5 HSP90B1 MARCHF6 HSPA8 MAP3K2 QKI CANX CLEC1B JARID2 PPARD NPTN
RPL3 RAB8B KDM3A MATR3 EEF1A1 AMPD3 HDLBP ADAM17 PPP1R15A SRP54 MXI1 TNIP1 FAM162A RB1CC1 UGCG SETD5 PDIA4 ENTPD7 SMAD3 NBAS DOT1L INSIG2 SYAP1 NR1D2 RICTOR

Decreased expression (100):
VIM, GAPDH, TPT1, HMGA2, ASPH, TMSB10, MT2A, KCNMA1, ACTG1, EXT1, CDH13, CD44, IGF2, NAV1, SERPINE1, RPL35A, EGR1, PTMA, SIPA1L3, RPS6, CALM1, COL1A1, COL5A1, AGAP1, RPLP1,
VCL, MYL12A, RPS24, COL6A1, NALF1, PITPNC1, RPL9, ZBTB20, RPL31, SLC25A37, CLMP, CAVIN1, RFX8, ANKRD12, RPS8, RPLP2, BICD1, GNB1, HSP90AA1, RPS16, RPS13, INTS6, MT1E, COL6A2, FRMD4A,
ENO2, LPP, RPL37A, ATXN1, S100A10, HLA-B, SIPA1L1, TAS2R14, CCND1, RAI14, RPS27A, RAD51B, ARHGAP22, RPS23, BPTF, FMN1, MYO10, RPL38, ERGIC1, PFKFB4, SMYD3, DIAPH2, PTPRG, MAML3, PRKCA,
CAPN2, CUX1, KPNB1, RPL15, VASP, EGFR, RPL23, IMMP2L, SDK1, SLC16A3, MAP4, ARPC2, RPS19, PDE4D, RPS29, RPS25, CLIC4, ZMYND8, ITPR2, ATG7, HNRNPH1, MPRIP, RPL34, SHISA5, MARK4

Gene set: Citalopram (hydrobromide)_HOP62
Citalopram (hydrobromide) perturbation in HOP62 cell line (Tahoe Therapeutics)
